Set: PTP4A1
Species: Homo sapiens
Database: Harmonizome dataset CM4AI KOLF21J CRISPRi Gene Perturbation Atlas
Description: protein tyrosine phosphatase type IVA, member 1. This gene encodes a member of a small class of prenylated protein tyrosine phosphatases (PTPs), which contain a PTP domain and a characteristic C-terminal prenylation motif. The encoded protein is a cell signaling molecule that plays regulatory roles in a variety of cellular processes, including cell proliferation and migration. The protein may also be involved in cancer development and metastasis. This tyrosine phosphatase is a nuclear protein, but may associate with plasma membrane by means of its prenylation motif. Pseudogenes related to this gene are located on chromosomes 1, 2, 5, 7, 11 and X. [provided by RefSeq, Jun 2013] (NCBI Entrez Gene Database, 7803)
Set type: gene perturbation
Association: gene-gene perturbation associations by differential expression of gene A following perturbation of gene B
Measurement: gene expression by RNA-seq

Increased expression (252):
PDE6A, CD300LF, TMIGD1, SPINK14, TTLL2, SLC17A8, LCN10, GMFG, ANXA8, FAM221B, GUCY2D, TCEA3, CD79B, KRT222, PKP1, NTRK2, OR5B2, TIE1, CABP4, LVRN, CFAP54, BTBD19, CLEC14A, PHOX2A, BHLHA15,
CACNG3, LIF, SGCG, UMOD, EPB42, SIRPB2, CCNB3, FOXR1, TEX13B, BTC, TMEM176A, OR6J1, CD19, XAF1, COLEC10, SLC5A7, MAP3K7CL, OR2J3, APOA2, KCNE1, ASGR2, TSHZ1, FABP12, OSR2, SHE,
CX3CR1, SOWAHB, OVCH1, ITIH2, DMRTC1B, SIGLEC5, C1orf141, BHLHE40, NOTUM, GUCY2F, CACNG1, GNAT3, GMNC, SPATA31H1, MYOCOS, AVPR1B, CAPN9, ABCC11, ADRB1, MYPN, ZNF441, CSAG3, SYT15, NPIPB8, SMIM38,
AJM1, KASH5, EPCIP, PNMA6F, FAM240A, CIMAP1B, LOC124903233, CTXND1, STPG3, GARIN6, WDR97, CPLANE2, OR10AG1, PABPC1L2B, IL1R2, ITK, ZNF436, CD300LG, ATP13A4, P2RY8, WEE2, UROC1, PLVAP, ABCC9, SLC6A2,
THPO, PSAPL1, LDHAL6B, C9, TSPO2, CCR3, EXOC3L4, MYOT, PRR18, PDE1B, BHLHA9, MSX2, PTP4A1, SLC6A3, DDX53, OR56A4, TEKT2, DHH, SLC22A24, GTF2A1L, HSPB7, FAM135B, HSPB2, PRND, CALML5,
AGRP, ZNF843, TMIGD2, FADS6, POTEF, NPBWR1, MIA3, NGB, NXNL1, MR1, CCL25, RGSL1, CCL27, MYF5, TESPA1, BTNL8, CCDC154, NPPA, PCDHGB4, SLC6A17, TNNI3K, SLC6A12, PRPH, UTS2B, ART3,
MROH2A, ICAM2, INSL4, HLA-DMB, PASD1, LKAAEAR1, PRG2, EOMES, ZC2HC1B, TMEM255A, AMIGO3, OR51A4, OR5A1, HOXB1, CFP, GSC2, CLEC1A, IL17B, KCNV1, DEFB134, PATE1, TMEM86B, TMPRSS12, POPDC2, GFRAL,
LY9, GPR17, HMGB4, SLC38A8, SLC6A20, IL17D, SULT1C4, PIR, STRIP2, EIF5A2, DGKH, PSMG4, HUNK, MAGEA4, TBCE, NAALAD2, NPIPA1, GPC3, EXPH5, PELP1, IRF2BPL, CACUL1, WNT3A, ACP7, CXCL2,
IQCJ, KCNJ9, ZNF750, AGPS, SPINK1, CLRN1, IDO2, OR2A12, PATL2, LTN1, ANKRD61, ACBD3, GTF2H2, RNF220, CDK5RAP1, RASGEF1B, AFAP1L2, PBX1, SEPTIN11, LRRC40, MLLT11, UTP3, HYCC1, MRPS16, IFT57,
GABRA6, APOB, BCL2, LRRC17, EDARADD, MOB3A, ISY1, CHAC2, TAF1A, RALGAPB, IFIT5, DNASE1, PNMA2, PTPN14, NR2C2, MTMR3, BICRAL, NGEF, DNAJB1, FDX2, PSMD9, MATCAP1, TMEM80, KLHL1, MKNK1,
CCDC150, AGGF1

Decreased expression (118):
SOX10 MST1 NTN5 BATF2 HES2 ITIH4 OAZ3 CXCR4 SHCBP1L OXER1 TLDC2 MIXL1 PCDHGA12 SLA2 TMEM45B CD86 ABCA10 COL16A1 TGFA EFCAB12 DLK2 H2BW1 AKR1D1 SCG2 RPS21-DT
OR2A42 CLIP4 PCDHGA7 CLEC19A GRIN3A ZCCHC12 ZBTB42 TNFAIP6 BAG4 H2AC7 IL6R PMM2 PSD RPS29 OGFRL1 EIF3I HSPA9 GYG2 MTF1 RSU1 NRSN2 ARSG PHLDA3 CNTROB DLEC1
MYH3 HSD3B7 RASGRP4 SLC25A17 SPTY2D1 MARS1 TMEM185A CPSF3 CDKAL1 WNT5B CSNK1E COL11A2 TARDBP LAG3 SBSPON SH2D4B FAT2 ARL3 KCTD4 KLF9 SERTAD4 MFSD6L ARMCX6 COL6A1 LRIF1
IGSF23 NLRC5 ATP1A1 TMA7 PLP2 MZT2A ZNF730 CFAP91 H3-3A PSAP WWC1 AGAP4 LIMK1 RBBP9 POLR2F CHURC1 UGT3A2 HESX1 NDUFA6 PIK3R5 MCM7 VPS13B SPATA7 METTL24 ADAMTS5
NEK11 WDR86 UCHL3 ARSD NDUFB10 VKORC1 IFT70A LYSET ITM2A HECTD4 SCAPER TMEM214 RBM25 EMC10 MIF DGCR8 CHRNE ZNF71
